# ZSCAN32

Organism: Homo sapiens
Source: CM4AI KOLF21J CRISPRi Gene Perturbation Atlas, Harmonizome

Up-regulated genes (246):
NXF2B, CDHR5, HTR3D, ARRDC5, EXOC3L1, TREH, MISP, CFAP206, TENT5D, GATA3, GPRC6A, APOC4, PTCHD4, CIB4, LEP, TEX12, FAM86B2, PVRIG, GBA3, MEOX1, ZAR1, OR8D4, HNF1B, C3orf22, FOLR3,
BSPH1, ABCB11, COL17A1, DEDD, PRR29, GTSF1, EML2, C20orf144, CNDP1, HBE1, KYAT3, HBZ, ZC3HAV1L, NKX2-2, IGF2, CRB1, ALLC, PRDM4, SLC28A1, ASB17, ZNF324B, WFDC13, CDIN1, CHADL, PTPRC,
GCOM1, EMILIN3, GPAT2, GFRA3, TAX1BP3, FBXL20, METTL27, OSTF1, GRIN3B, CHUK, ATOH8, ROM1, NMUR1, APBA1, ZNF556, TIGIT, SOX1, ZDBF2, ZNF16, OLAH, SLC49A4, SSTR4, ASB15, OR8H1, EPB42,
TREX2, TUBB1, THEMIS, TMEM275, CIMAP1D, TMEM213, POSTN, SULT1E1, RANBP3L, CXCL1, TMA7B, VWC2L, NWD2, H2BC1, SLC22A8, ZIC3, SERPINA11, CCR9, FSTL3, PLA2G2A, KCNC2, CCNL2, ANXA2R, PRSS1, TMEM178A,
NPR3, AMBN, LIMS4, TCF7, VIT, SH2D7, SALL1, MOV10L1, GIP, ANGPTL3, ATOH7, DEFB108B, ERVV-2, HSD11B1, TRIM74, ZFYVE27, PI16, NMRK1, CTBP2, GAS7, ATP13A5, DST, MYOT, ANXA10, OVOL2,
HORMAD2, CCL28, PODN, B4GALNT1, OR2G6, UGT2B15, FBXL22, EXOSC4, BTG4, CCNB1IP1, NWD1, TSPAN1, PTGDR, RPL9, UBN1, KCNU1, AFF4, NFAM1, FRMPD1, MNX1, CD8A, CYP26C1, CLDN22, MAGEA2, RGL3,
PIERCE1, LOC124903317, MAL, PF4V1, UNC13C, CLEC18C, SPEM1, MRPL40, CHRM4, VTN, NONO, GNGT2, CFAP276, PROKR1, DLX3, MCHR1, CA5A, RNF113B, ENTPD3, SPHK1, ADIPOQ, OTUD6A, HTD2, TFDP1, ABCC12,
MARCHF8, C11orf96, CDK13, C3orf80, PTBP1, MYF6, CD68, TMEM132D, VSIR, UBE2NL, GTF2A1L, HTR2A, NPIPB7, LRRK1, MICU2, VMO1, HEATR5A, GPR107, MROH2B, BARX2, KCNQ4, CCR3, ADH1A, SCARA5, P2RX3,
LOC124903233, MAP3K7CL, AGAP2, AQP9, HIPK4, FAM177B, CDHR4, SEPTIN14, ZNF285, PNMA5, CTSS, PON1, SLC10A1, TRAFD1, SMNDC1, SLC68A1, NPPB, LY6G6D, TPSD1, GRXCR2, TRPC5OS, DHX29, HNF1A, CFAP96, TMPPE,
GDNF, ST18, C1orf105, TKFC, PDZK1IP1, DYM, CRYBB3, KCNJ1, GPR37L1, TUBB2B, GPR52, ARHGAP40, MS4A4A, S100A14, CXCR6, PDE7B, LY6L, NLRP14, GPM6A, ZIM2, OR10A2
